Organism: Homo sapiens
Source: KnockTF
Method: differential expression after knockdown or knockout of a transcription factor or cofactor; direction is not given

Most changed genes, in the source's order (500):
CPA4, TAGLN, SPRR3, CA9, HPGD, TLCD3B, PRR15L, IGFL1, FAM81A, TENT5B, KRT80, ADA, SHISA2, CLIC3, GSDME, KLK10, CRACR2B, ALDH3A1, SPDEF, PAN2, SLC49A4, RNF175, HP, RIPK3, EFHD1,
ZNF750, SV2B, TTC9C, EPSTI1, MIR1234, DMBT1, RAB15, VIM, SULT2B1, KLK9, PPFIA4, GLCE, VOPP1, SLC7A6, MT1E, MPP2, YOD1, LRRC31, KIF4B, PYROXD1, ACTG2, NUP160, CLDN3, GDPD3, ZNF552,
PARD6A, CUL9, CLDN20, PTPRZ1, SCARNA14, RGS16, PSKH1, TGFB2, PLEKHG6, IL1B, KBTBD11, LENEP, ALOX5AP, RFLNA, TULP1, BCL7B, CCDC85A, ATP6V1B1, SNORD10, GADD45G, SLC27A2, LAX1, SUSD2, PDE1C, ANTXR1,
TMEM109, ACKR5, ILDR1, PGPEP1, LOC390858, OR7A10, PADI3, SRGN, CLEC14A, CDH13, FOXH1, REEP3, COXFA4L2, LRRC26, AP1S2, CD70, TP53TG5, GNG7, LOC286135, IFI44L, SIGLEC11, KCTD8, PAGE2B, HAS3, CST9,
CLDN9, SLC2A12, ITM2C, JAK2, CA12, COX8C, SYTL5, JPT1, ABHD8, GDF11, FLVCR1, LGALS7, HSD11B2, CHST4, FBXO41, ASB16, FCRLA, PPM1H, H2AC16, GBP2, NKAIN2, KAZALD1, SLC47A1, ZNF467, NUAK1,
CSTA, HDHD5-AS1, ORAI3, SPINK6, SCNN1B, LOC284648, PAX7, GSAP, SLC25A42, CYBA, IL13RA2, KLHL38, FAP, BTBD2, GPR6, ZNF747, WDR27, RBPMS2, ESAM, ITGB7, ST3GAL2, POGLUT3, NELL1, SCARNA8, SEMA5A,
NBL1, RCSD1, CDC42BPB, CCDC88A, TENT5C, TTC7B, GUCY2F, RELB, MGC16025, HKDC1, MIR1909, KCNS1, LGALS7B, NLRC4, SNORA56, ANKRD46, MAPK4, NECTIN4, CDH2, IGSF21, HYAL1, GRAMD2A, TBKBP1, ARHGEF4, FMNL1,
FNDC4, CD163L1, INE1, DNAJC5B, ANAPC1, ARL9, AZGP1, XDH, RASGRP3, MRC2, FNDC8, STK26, PPP1R3F, STAC2, TP53INP1, JOSD1, UBE2Q2, CXCL1, NPLOC4, SAA1, SOX21, IL34, CCNJ, RASGEF1A, PIGZ,
RASGRP1, LIPH, HOXB3, KRTAP4-4, LRRC46, PHTF2, SCNN1G, IRF8, CYB5R2, PRKX, LEFTY2, SNORA30, GCNT3, IDUA, FOXD2-AS1, FZD2, ACTN2, DMRTA1, DTX1, ELOA3BP, PHLDB3, GPR21, ZDHHC21, SNX31, KDR,
ANKRD52, ACOX2, IMMP1L, PLD4, ADAMTSL3, IKZF1, ATP2C2, MYBPC3, LOC730102, ALDOC, AMOT, MIR1258, MIR186, SLC16A6, NELL2, EMC2, CCNE1, TMEM158, GGT3P, SIX4, TWIST2, CYMP, ASGR1, PALM2AKAP2, NRROS,
GAD1, KLF2, CABP7, HAND2-AS1, KHDC1, DCP2, RAB11FIP4, RHOQ, FZR1, MKI67, KLHL21, ZNF79, RASD2, SEC61A2, VASH2, MIR1229, KLK6, PSCA, TCF7L1, MIR639, MGLL, NRG3, CC2D2A, MON1B, ZC2HC1C,
ABCA12, TMEM44, ZNF470, CYSLTR2, PRAP1, DCD, VAV1, CAND1, TNFRSF6B, ARID3A, LOC389705, ALMS1, APLN, HHIPL2, CEACAM6, MIR222, GNG11, KLF16, CLCN1, VIPR1, NUTM2F, MESP1, DEFB124, HSD17B2, CACNG4,
LEF1, MYBPHL, ZMYND15, NR2C2AP, LOC100216001, IQCN, SLC1A3, RNF125, PTPN14, TMEM171, RGS2, ISM1, ACTL6B, OR2W1, CROT, LOC283050, BOLA2B, SNAP47, PTPN18, EFNB3, TTLL11, LOC644242, SMTNL1, KRTAP24-1, PRTN3,
KLF4, CPEB3, RBM8A, EMP3, TBC1D21, KCNB1, SNORD88B, YIF1B, HYCC2, SNORD90, AGR3, ALPK2, RASA2, MIR363, NHSL1-AS1, SSH1, DR1, MSRB3, UGT2B10, HLA-DQB1, ENPP4, ELMOD1, C1GALT1, SNORD88C, ZBED2,
CCDC140, SLC10A2, NECAB1, ADAM8, APOBEC3H, TET1, GRAP2, TMEM174, PIF1, PTGIS, MIR219A2, LOC284688, IPMK, DDX60L, ALG1L1P, MICAL2, KRT36, PCDHA12, PPIL6, TPPP, LMO1, HMOX1, SLC46A3, EIF1AD, FAM13A-AS1,
DUSP28, MTFR1, AKNA, KRT75, SLC68A1, LOC100133920, ANGPT1, ZNF582, SLC22A20P, MIR339, OLFM3, TLR9, SLC17A4, SHC4, OTULINL, SINHCAF, HIF1A, LOC100130950, MIR627, ABCA4, CCDC6, NOS1AP, FGFR2, LINC01235, GPR156,
ZNF461, LYPD6B, LOC642852, KDM1B, STK32C, ADGRL4, KLRG2, ZNF772, TGFBR3, THBS2, FAM163B, THOC6, CTNNAL1, SLC6A8, PHOX2A, COL8A1, EMD, PRSS21, CMA1, RAD51AP2, FOXB1, CRYGA, SCARB1, MIR21, VSNL1,
ULBP1, C5AR1, ITLN2, GALR1, RBM24, MIR635, LNX1, OR2A4, LINGO3, MIR496, ATF7IP, TMEM129, ADAM7, SLC13A2, DUSP26, RTP4, SNORD58B, MAK16, SLC35E2A, B9D1, TMEM70, PIEZO2, CARD18, RSAD2, LCP2,
CASK, DGKH, PI3, MYOG, XKRX, SAA4, CA4, PLA2G4C, OR10K1, MIER3, ZCCHC24, KRTAP4-12, CDC20B, ZNF263, RIPPLY1, PCDH1, OR5K2, IDO1, TMEM64, CD248, TLE2, APOBEC3G, ATG2B, IL1A, RABGAP1,
PTGIR, CIDECP1, LOC401242, EPHA7, HOXA11, EPS8L1, TARS3, ARRDC4, IDO2, GOLT1A, ZNF815P, ZSCAN16, SPIB, MIA2, ARHGAP30, MMP7, POMT2, SULF2, GLRB, MGAT4A, OR1D2, NLRC3, HAR1A, SLC60A2, SPEF1

Perturbed factor: SNAI2 (DataSet_01_292)
